BG-1010
Homo sapiens, Enrichr library LINCS L1000 Chem Pert Consensus Sigs

Set type: genes differentially expressed after treatment with a drug or compound
Resource: https://maayanlab.cloud/sigcom-lincs/#/Download

Up-regulated or higher (243):
CREBL2 C5AR1 CHAC1 SGK1 COL4A5 BTG1 CRK SLC7A11 SKAP2 GLRX MELK RNF167 SLC75A1 MT1E RAB13 MT1X AFP PIK3IP1 TSPAN4 MT1F HSPA1A NCALD UBA1 PRKCQ LOXL2
PFN2 TXNRD1 RAB29 DYSF DEK MMP11 KRT8 CLGN SLC2A3 ABLIM1 GABARAPL1 CD55 TIPARP MYBL1 CSRP1 GTF2H3 RALGDS CPS1 PLS3 PLEKHB1 CHN2 GADD45B SERPINA1 KRT18 CTBP2
BLVRA IMPDH2 FBXW12 TCF7 FZD6 HOXB2 ATP2B4 GAS1 MXRA8 KLF2 HMGA1 LTBP2 MFGE8 APOC1 NPIPB3 HNRNPH1 FADS3 BST2 TRIOBP LDOC1 MMP9 GANAB PIP4K2A PDGFC DUSP14
NUCKS1 ATF3 PLAAT3 TM7SF2 APOLD1 DNM1 TSPO PELI2 RAP2B IFITM2 MYL6B HMOX1 PSAT1 FN1 FAM13A NMRK1 LMO2 PHYH MTHFD2 HEBP1 MT1HL1 TLR4 SIX1 MAFB CDH1
GCLM NAP1L1 HPRT1 CXCR4 NRGN ITK LMO3 ANPEP HMG20B TALDO1 DNAJA3 RGS16 AKAP12 CITED2 NPY1R AMIGO2 GPC4 DUSP22 IRS2 FADS1 PNRC1 PKIG DSG2 HSPA8 MNAT1
SFXN3 NRN1 DLK1 ASNS RPA3 DNMT3B GSDME ARG1 PYCR1 CHST15 GDF15 NPDC1 NUPR1 IGF2BP3 KRT7 RBM6 PBX1 TAOK1 AFF1 THBS1 HSPB1 ARHGEF2 SQSTM1 LEPROT WWOX
IGFBP1 PPP3CB IFITM3 PRDX1 LRBA NTS BAG2 ZNF160 CCK GZMK PEG3 ALB SNCA AP1S2 SMC1A RAP1GAP CCN5 MT1H SH3BGRL NQO1 TNFSF4 COL11A1 KIF14 AKR1B1 DAPK1
ZNF721 BDH2 PMEL BEX1 PIPOX NIPSNAP1 NOTCH2NLA MT1G TGIF1 WEE1 HMGCL IGLL1 SAT1 CYP1B1 S100A13 PDK4 MYH10 FOXG1 TNNT1 LAPTM4B UCHL1 ANKMY2 FSD1 TKT AXL
NQO2 ARPC1B ZNF274 CTH FHL2 PALM ATF4 PXDC1 SYT1 R3HDM2 ORAI3 BASP1 ENPP1 HMGB2 F2R HMGN3 LGR5 COMP EPCAM PIR L1TD1 TOX PPL LDB2 SNX10
PRKD1 DDIT4 LOXL1 RBM3 HOXC6 SMCO4 CA11 CEBPB CAVIN2 EPHX1 PPBP SULT1C2 RAB3B HLF CBS PF4 TFPI MT2A

Down-regulated or lower (246):
MAP3K1, KDM5D, ALDH18A1, MS4A12, MUC4, COIL, IMP4, MX1, MX2, CD200, LRRN3, PDSS1, PIP, SLC26A2, S100B, BMP2, CTSZ, B4GALT3, MRPL12, IL1R2, SLC6A15, KRT14, PRPF4, NCBP1, TFRC,
LGALS8, CYB5R2, UQCRFS1, FGFBP1, CANT1, LZTFL1, KCTD12, SAC3D1, HSD17B10, CCP110, CEMIP2, IL13RA2, RARRES1, CEACAM1, ST14, SH3TC1, HPGD, DDX21, ADAM10, ITGB6, PRL, NECAP1, RPS4Y1, SPARCL1, IFIH1,
RIOX2, MPZL2, KLK10, CXCL5, ITPRID2, POLR2I, PSME3, NOP16, MMP7, KRT13, MTUS1, TRIM29, GPM6B, TSPAN1, SRSF1, EDN3, SNX7, TIMP3, RHCG, TMF1, DKK1, UBQLN2, CHRNA3, KCTD5, IL1R1,
TWF1, KRT10, CFB, NCK1, UBE3A, DCTN3, HSD17B12, ATP2A2, CEACAM6, ATP11B, DEFB1, S100A9, PPP2R5E, FN3KRP, P2RY2, SRP72, COL15A1, SRPRB, DNAJB9, GNA11, GALNT3, PURA, DDX18, SCYL2, TBC1D9,
GATM, GRPEL1, SHQ1, EGFL6, RAB5C, CD1E, SERPINB4, ALDH3B2, CALML3, MRPL35, CEACAM7, GOLT1B, AHCYL2, SLPI, DPH2, MGP, POLE3, SGPP1, CXCL1, SLC26A3, KPNA4, SNX4, CA4, RNF14, AGPAT5,
CA12, HIGD1A, KMT5A, BPIFA1, PDZK1IP1, LCN2, TMX4, ZZEF1, CLCA4, NSF, LAP3, TRAF3, GCG, ARHGAP5, MAP7, SUSD6, MALL, EIF4G1, DLAT, KRT6A, PSMC4, NPRL2, CLDN8, IDH3A, ATP5MC1,
CRNKL1, EDN1, MCOLN1, HLA-DQA1, SPRED2, COPS3, AFG2B, FXYD3, MXD1, EBNA1BP2, CCL20, NDUFS3, TMX2, KIFAP3, TOMM70, ACSL3, ACKR1, HBEGF, IRF8, HCFC2, MGLL, EXOSC4, CIAPIN1, CHERP, CFTR,
MRPL3, FABP5, SLC61A1, IFRD2, SCG2, ATP6V1D, SCEL, FASN, CEMIP, APH1A, GRWD1, SIDT1, AKR1B10, SERPINA3, QDPR, DUSP7, ODF2, CADM1, C1QBP, TKTL1, TGM2, RRP12, LPAR6, FASTKD5, KRT5,
PTN, GLUL, LRPPRC, MTRR, PSMF1, EHF, B3GNT2, CDC25A, GNE, LRRC59, TRIP13, LAMP3, SLC35D1, COX16, MAP2K6, HK2, RGCC, NUP88, MRPS30, ALOX5, EIF1AY, SST, NOX1, ALDH1A2, TCN1,
UBE2N, PTGER4, PI3, POP4, SOSTDC1, ELOA, DDX3Y, NEFM, MRPS12, NFATC3, MXRA5, UQCRQ, IGF1, AQP8, AUTS2, MTMR4, LTF, OPN3, UBA5, FLRT3, SUB1
